Organism: Homo sapiens
Source: Harmonizome dataset Tahoe Therapeutics Tahoe 100M Perturbation Atlas
Set type: drug perturbation
Association: gene-drug perturbation associations by differential expression of gene following drug perturbation
Measurement: gene expression by RNA-seq

Increased expression (100):
LMO7, SPTBN1, SYNE2, EZR, DSCAM, EXT1, MACC1, ANXA2, EPS8, MYO1E, FOS, TMC5, AKAP13, IRF1, GOLGB1, DNAJC3, EGR1, TSC22D1, ASPH, ERN1, PGK1, CYP3A5, FNDC3B, INTS6, DST,
NCKAP5, JUN, ZMYND8, STK24, STAT1, PHF3, CCNL1, EFNB2, RAD51B, STAT3, EGLN3, PLSCR1, PPP1R15A, PHACTR4, YWHAZ, SRRM2, PARP14, ZNF292, CDHR2, SQSTM1, EIF1, NAMPT, VMP1, TJP1, IQGAP1,
SEC31A, RAB7A, ST14, CTNNB1, TMTC2, DSPP, TPT1, DIAPH1, FAT1, EEF2, BCLAF1, FZR1, KLF5, MCL1, ZSWIM6, MBNL2, VEGFA, UBAP1, GCLC, LRBA, ARIH1, RRBP1, DNAJC15, MCTP1, EIF2AK2,
OARD1, HM13, CXCL8, FTH1, ERBIN, PABPC1, ITPKC, DUSP10, MX1, NFAT5, MEIS2, BTBD9, VPS13B, SIPA1L2, LDHA, DDX5, DDIT3, VCL, TM4SF1, ASH1L, CALU, SOD2, ATXN1, MAP7, BPTF

Decreased expression (100):
- RNF149 (ring finger protein 149)
- ARHGAP26 (Rho GTPase activating protein 26)
- LYZ (lysozyme)
- GAPDH (glyceraldehyde-3-phosphate dehydrogenase)
- HSPA5 (heat shock protein family A (Hsp70) member 5)
- B4GALT5 (beta-1,4-galactosyltransferase 5)
- PDK3 (pyruvate dehydrogenase kinase 3)
- H1-0 (H1.0 linker histone)
- MSI2 (musashi RNA binding protein 2)
- TMSB10 (thymosin beta 10)
- WDR45B (WD repeat domain 45B)
- RNF43 (ring finger protein 43)
- RPLP1 (ribosomal protein lateral stalk subunit P1)
- RABGAP1L (RAB GTPase activating protein 1 like)
- CHST11 (carbohydrate sulfotransferase 11)
- LCN2 (lipocalin 2)
- UBR2 (ubiquitin protein ligase E3 component n-recognin 2)
- IFIT2 (interferon induced protein with tetratricopeptide repeats 2)
- ATP2C2 (ATPase secretory pathway Ca2+ transporting 2)
- RSAD2 (radical S-adenosyl methionine domain containing 2)
- BIRC6 (baculoviral IAP repeat containing 6)
- USPL1 (ubiquitin specific peptidase like 1)
- TSC22D2 (TSC22 domain family member 2)
- FDPS (farnesyl diphosphate synthase)
- ESYT2 (extended synaptotagmin 2)
- IFI6 (interferon alpha inducible protein 6)
- TXNIP (thioredoxin interacting protein)
- AP3B1 (adaptor related protein complex 3 subunit beta 1)
- DDX60L (DExD/H-box 60 like)
- IFIT3 (interferon induced protein with tetratricopeptide repeats 3)
- PLA2G2A (phospholipase A2 group IIA)
- SORBS1 (sorbin and SH3 domain containing 1)
- GNAS (GNAS complex locus)
- GRAMD2B (GRAM domain containing 2B)
- NPSR1 (neuropeptide S receptor 1)
- DDX17 (DEAD-box helicase 17)
- XAF1 (XIAP associated factor 1)
- SPATS2L (spermatogenesis associated serine rich 2 like)
- HCN1 (hyperpolarization activated cyclic nucleotide gated potassium channel 1)
- P4HA1 (prolyl 4-hydroxylase subunit alpha 1)
- MT2A (metallothionein 2A)
- SFXN1 (sideroflexin 1)
- PRKCA (protein kinase C alpha)
- H2AC6 (H2A clustered histone 6)
- SRP54 (signal recognition particle 54)
- EXOC1 (exocyst complex component 1)
- PHC3 (polyhomeotic homolog 3)
- RARS1 (arginyl-tRNA synthetase 1)
- SREBF2 (sterol regulatory element binding transcription factor 2)
- ARL4C (ARF like GTPase 4C)
- ABHD2 (abhydrolase domain containing 2, acylglycerol lipase)
- RPL38 (ribosomal protein L38)
- RPS8 (ribosomal protein S8)
- HSP90AA1 (heat shock protein 90 alpha family class A member 1)
- NCOR1 (nuclear receptor corepressor 1)
- RPL35A (ribosomal protein L35a)
- STS (steroid sulfatase)
- LNX2 (ligand of numb-protein X 2)
- DEK (DEK proto-oncogene)
- SLC11A2 (solute carrier family 11 member 2)
- TNS4 (tensin 4)
- ABCC3 (ATP binding cassette subfamily C member 3)
- NIPSNAP2 (nipsnap homolog 2)
- PRP4K (pre-mRNA processing factor kinase PRP4K)
- ARAP1 (ArfGAP with RhoGAP domain, ankyrin repeat and PH domain 1)
- RPS19 (ribosomal protein S19)
- VPS36 (vacuolar protein sorting 36 homolog)
- TRPC4AP (transient receptor potential cation channel subfamily C member 4 associated protein)
- MEF2A (myocyte enhancer factor 2A)
- MXD1 (MAX dimerization protein 1)
- RPL34 (ribosomal protein L34)
- HMGB1 (high mobility group box 1)
- ZCCHC7 (zinc finger CCHC-type containing 7)
- S100A9 (S100 calcium binding protein A9)
- AGR2 (anterior gradient 2, protein disulphide isomerase family member)
- TFF3 (trefoil factor 3)
- EPB41L4B (erythrocyte membrane protein band 4.1 like 4B)
- ABCG1 (ATP binding cassette subfamily G member 1)
- FUT8 (fucosyltransferase 8)
- AGAP1 (ArfGAP with GTPase domain, ankyrin repeat and PH domain 1)
- RPS21 (ribosomal protein S21)
- TBCA (tubulin folding cofactor A)
- TNFSF10 (TNF superfamily member 10)
- MAP4K4 (mitogen-activated protein kinase kinase kinase kinase 4)
- PIBF1 (progesterone immunomodulatory binding factor 1)
- PSMD5 (proteasome 26S subunit, non-ATPase 5)
- EPHB2 (EPH receptor B2)
- GPR107 (G protein-coupled receptor 107)
- HIVEP3 (HIVEP zinc finger 3)
- GMDS (GDP-mannose 4,6-dehydratase)
- NF1 (neurofibromin 1)
- KPNB1 (karyopherin subunit beta 1)
- TBPL1 (TATA-box binding protein like 1)
- UBAC2 (UBA domain containing 2)
- TENT2 (terminal nucleotidyltransferase 2)
- TRIO (trio Rho guanine nucleotide exchange factor)
- RPL23 (ribosomal protein L23)
- SSH2 (slingshot protein phosphatase 2)
- SLC2A12 (solute carrier family 2 member 12)
- S100A6 (S100 calcium binding protein A6)

Set: Allopurinol_COLO 205
Allopurinol perturbation in COLO 205 cell line (Tahoe Therapeutics)
